BRD-A45498368_WYE-125132_MCF7_3_h_0.37_um
Homo sapiens, Harmonizome dataset LINCS L1000 CMAP Signatures of Differentially Expressed Genes for Small Molecules

Set type: small molecule perturbation
Association: gene-small molecule associations by differential expression of gene following small molecule perturbation
Measurement: gene expression by L1000 assay

Increased expression (37):
1060P11.3, ATF3, C5, CCNG2, CD14, COL11A1, CTSK, DEPP1, DUSP6, EGR1, FOLR1, GPM6B, HBP1, HES1, HSPA2, MFAP2, MXI1, MYC, NBPF10, NIBAN1, NRIP1, PAN2, PDCD4, PDE4B, PERP,
PRKAR2B, RGS1, RNASE1, S100A9, SCYL3, SELENOP, SERPINF1, TFAP2A, TFAP2B, TNFSF10, TWIST1, TXNIP

Decreased expression (25):
DMBT1, CEACAM5, PFKP, STAR, S100A10, RRS1, MALL, EZR, DKK1, RARRES1, CDH2, SLC25A13, CDC25A, SERPINB5, TNFRSF11B, FAS, HSPH1, RPP38, SERPINA1, EGFR, RBM34, C2CD2, GATA2, SFN, P2RX5
